Set: CPC002 VCAP 24H-cyclosporin a-10.0
Species: Homo sapiens
Database: Enrichr library LINCS L1000 Chem Pert
Set type: genes differentially expressed after treatment with a drug or compound
Resource: https://clue.io/

Up-regulated or higher (73):
KCNK5, DAPK1, INVS, ADSL, DCUN1D4, RRP8, ABHD2, HHLA1, ZXDB, DSE, CBLL1, DCAF11, HSPH1, CCL25, JUN, APAF1, RNF34, C5, MVB12B, BCAT2, COLGALT2, COL8A2, AKT1, ALDH18A1, PTK2B,
ZNF395, DNAH9, ZWINT, MTERF3, ELP3, ACTL7A, EPN2, XBP1, ASRGL1, GYG2, DSG2, GTSE1, CPA4, C2CD5, PTPRJ, STXBP2, ASMT, GREM2, CCL17, LOXL1, COCH, ALG12, ANK1, HSD17B11, FERMT2,
MELK, DYNC2LI1, DSG1, ATP6V1C1, CDKN2D, DICER1, CDHR1, GCLC, SYK, ZXDC, CYP2W1, TIMCC, IL17RB, MNAT1, CAPN1, STX1A, KDM4C, CHD5, GRID2, ERLIN1, CHRNG, RBM15B, HEY1

Down-regulated or lower (53):
ADAM5, ADGRA2, ADGRB3, ADRB2, ANKRD36BP2, ARHGAP33, ARL1, ATF5, ATMIN, ATP2B2, ATXN2L, BAHCC1, BCL6, BCL7A, BEX4, BZW1, C8A, CCND3, CCT8, CFLAR, CIAPIN1, CNIH1, CREBBP, CRLF1, CTBP2,
DDOST, DDR1, DDX5, DLX4, EIF5A, ENOPH1, ERVMER34-1, EXTL1, FGF18, FKBP4, FLJ11292, FXYD3, FXYD7, GPX7, GRB10, GUCY1A2, HBB, HTATSF1, ITCH, LDAH, LILRB3, NOP14-AS1, OR10J1, PKLR, PTPRC,
SATB1, ZNF148, ZNF862
